Gene set: LJP006 LNCAP 24H-QL-XII-47-3.33
Species: Homo sapiens
Database: Enrichr library LINCS L1000 Chem Pert
Set type: genes differentially expressed after treatment with a drug or compound
Resource: https://clue.io/

Up-regulated or higher (203):
CLU, BHLHE41, AOPEP, MFAP5, KYNU, PHLDA3, H2AC6, PAX6, GJA1, STK17A, MLLT11, ZSCAN31, TCEAL9, RLF, RANBP9, RAB9A, FLRT2, CPE, PSPC1, UPF3B, CYP1A1, ID3, ATF3, YPEL5, DACH1,
AKR1C1, IFI27, APPBP2, AKAP17A, TNFRSF21, BTG3, H2BC5, KDM5B, TWIST1, NFIL3, PTGS2, H1-2, CXCL14, CADM1, PLAGL1, FBXL7, SQSTM1, FOSL2, DAPK3, ARFIP2, EPHB2, QPCT, NID1, RSRC2, STON1,
SYNJ2, ARAP2, DDB2, BTG2, KLF6, H1-0, SSBP2, UBAP1, MT1G, ATF7IP, CBLB, TUBB2B, ELF4, PDLIM5, ID4, SNAP25, MT1HL1, SEC61G, RGCC, ADM, IFITM1, CBR3, DUSP1, DNAJB9, PECAM1,
PPM1D, DUSP14, SEC24A, ID1, PPP1R15A, ABHD4, AKR1C2, H2BC4, H2BC12L, HOPX, MID1, ZMAT3, RPL38, KLF4, REEP1, ARHGEF3, NR1D2, S100A8, MOSPD1, IGHD, ACBD3, RPS11, CDKN1A, RUNX3, ZNF292,
SAT1, H2BC21, IER5, CRABP2, RIOK3, RBM15, OSBPL10, EPHX1, ZRSR2, STK38L, ELL2, BEX1, TLE1, LGALS8, TUBB2A, DHRS3, DLK1, LRP4, HMOX1, KRAS, GLUL, DNAJC6, FOXO1, ABCA1, SWAP70,
FNTA, GBP1, LGALS3, ARIH1, GAREM1, LYPD1, GSTT1, SLC30A1, ID2, RIT1, SETD2, NEFL, CXADR, AKR1C3, RBM34, CELF2, ZNF432, IRS2, HSPB8, KIF5C, TRIAP1, XBP1, GPC4, MAPKAPK2, MT1F,
DNAJC12, NRIP1, MT1E, WNK1, KDM5A, BEX3, JUN, CDK17, SPAG16, ARID4B, TIPARP, IFI44L, NR4A2, NFATC3, MT1H, ZNF586, KHDC4, CCND2, RPL27A, PAN2, PLOD2, H2BC7, IST1, H2BC9, TENT5A,
S100A9, TGFBI, KDM3A, CHI3L1, DDIT3, ZNF451, GOSR1, FGFR1, CLEC2B, EIF2AK3, JMJD6, SOS1, RYBP, ZFP36, FNDC3B, NRG1, CFB, TNFRSF12A, DCLK1, GABARAPL1, MCL1, PER2, MIR22HG, KIZ, BRD2,
KIF2C, CGRRF1, ZNF91

Down-regulated or lower (168):
ABCC4, ACOT7, ADD3, ADGRG6, ADH1B, AHCY, AIDA, AMD1, ANO1, APOBEC3B, APOD, ASNS, ATAD2, AZGP1, B3GNT1, BCHE, BDH1, CALD1, CAMK2N1, CAV1, CCNA2, CCND1, CCNE2, CD47, CDK1,
CDK2, CENPU, CFD, CHEK2, CLMN, CPNE3, CTBP2, CYB5R3, CYP51A1, DBI, DCK, DDC, DDIT4, DEPTOR, DHFR, DIO1, DKK1, DPYSL2, DSCC1, DTL, DUT, EBP, EIF4EBP1, EIF5A, EMP2,
ENO1, ETV1, F12, F2R, FABP1, FANCI, FASN, FEN1, FHL1, FOLH1, FOLH1B, FST, GABRP, GET1, GINS1, GINS2, GLB1L2, GNB1, GNG11, GPM6B, GRB10, GREB1, GUCY1A1, H2AZ2, HAT1,
HNRNPA0, HSP90AB1, HSPA8, IGF2R, INSIG1, IPO5, ITGA4, ITPR1, KIF20A, LIPA, LMNB1, LUM, LYPLA1, MAD2L1, MAPT, MAT2A, MCM10, MCM3, MCM4, MCM6, MCM7, ME2, MME, MOCOS, MREG,
MRPS2, MTHFD2, MYB, MYBL1, MYC, MYCBP, NAP1L1, NETO2, NR2F2, NREP, NT5DC2, NUP93, PARP1, PBK, PCK2, PEBP1, PGK1, PPIF, PRR15L, PSAT1, PSPH, PTGDS, PYCR1, RFC3, RFX5,
RPA1, RRM2, RTN3, SEPHS1, SEPTIN11, SFRP1, SHMT2, SKP2, SLC39A4, SLC39A6, SLC3A1, SLC5A6, SLC7A1, SORD, SPC25, SPDEF, SPON2, SQLE, SRSF6, STC2, STEAP1, STMN1, SYNM, TACSTD2, TFPI,
TFRC, THBS2, TIMELESS, TM9SF2, TMEM109, TMEM164, TMEM97, TMPO, TPD52, TRIP13, TSEN2, TSPO, TUBB, UGCG, UXS1, VNN1, VTCN1, YWHAB
